# BRD-K52075040_-666_A375_6.0_h_44.4_um

Organism: Homo sapiens
Source: Harmonizome dataset LINCS L1000 CMAP Signatures of Differentially Expressed Genes for Small Molecules
Set type: small molecule perturbation
Association: gene-small molecule associations by differential expression of gene following small molecule perturbation
Measurement: gene expression by L1000 assay

Increased expression (38):
- DNAJB1 (DnaJ heat shock protein family (Hsp40) member B1)
- SERPINH1 (serpin family H member 1)
- HSPA6 (heat shock protein family A (Hsp70) member 6)
- DDIT3 (DNA damage inducible transcript 3)
- RNMT (RNA guanine-7 methyltransferase)
- CXCL8 (C-X-C motif chemokine ligand 8)
- GADD45A (growth arrest and DNA damage inducible alpha)
- CD55 (CD55 molecule (Cromer blood group))
- DNAJB4 (DnaJ heat shock protein family (Hsp40) member B4)
- BAG3 (BAG cochaperone 3)
- ISLR (immunoglobulin superfamily containing leucine rich repeat)
- HSPH1 (heat shock protein family H (Hsp110) member 1)
- HMOX1 (heme oxygenase 1)
- TXNL4B (thioredoxin like 4B)
- SAT1 (spermidine/spermine N1-acetyltransferase 1)
- GADD45B (growth arrest and DNA damage inducible beta)
- NUPR1 (nuclear protein 1, transcriptional regulator)
- HSPA1A (heat shock protein family A (Hsp70) member 1A)
- HERPUD1 (homocysteine inducible ER protein with ubiquitin like domain 1)
- MAP1LC3B (microtubule associated protein 1 light chain 3 beta)
- HLA-DQA1 (major histocompatibility complex, class II, DQ alpha 1)
- 1060P11.3
- CHMP1B (charged multivesicular body protein 1B)
- TXNRD1 (thioredoxin reductase 1)
- PPP1R15A (protein phosphatase 1 regulatory subunit 15A)
- TXNIP (thioredoxin interacting protein)
- DNAJB9 (DnaJ heat shock protein family (Hsp40) member B9)
- DSG3 (desmoglein 3)
- OSER1 (oxidative stress responsive serine rich 1)
- SLC7A8 (solute carrier family 7 member 8)
- DUSP1 (dual specificity phosphatase 1)
- PIR (pirin)
- ATF3 (activating transcription factor 3)
- ZFP36 (ZFP36 zinc finger CCCH-type)
- ASNS (asparagine synthetase (glutamine-hydrolyzing))
- JUN (Jun proto-oncogene, AP-1 transcription factor subunit)
- HMGCS1 (3-hydroxy-3-methylglutaryl-CoA synthase 1)
- XBP1 (X-box binding protein 1)

Decreased expression (31):
ALCAM, AREG, BAMBI, CA12, CCNA2, CCND1, CD24, CEMIP2, CSGALNACT1, DUSP4, ERBB3, EREG, FZD7, HES1, KANK1, LGALS3BP, MCAM, NFIB, PLAAT3, PLPP2, RRS1, SMAD3, SOX9, ST3GAL5, TIPARP,
TM4SF1, TMEM47, TOP2A, TPM1, TPM2, UPK1B
